Silenced gene: CDC14C
Species: Homo sapiens
Database: CM4AI KOLF21J CRISPRi Gene Perturbation Atlas, Harmonizome

Up-regulated genes (223):
TRIM15, ACER1, TAS2R13, TTLL13, HSPB6, GUCY2F, TLR6, ZFAND6, ULK4, OR52E5, SPATS1, LOX, FGR, THEM5, PHF24, CCDC185, ITGAX, SLC6A12, TFEB, CDKN2B, FAIM2, COX6A2, ADIRF, ZNF705D, NPR3,
IRF4, FSCN2, OPN1SW, SLC6A5, CD68, RPAP2, ASGR2, THAP4, OVOL3, SIRPB1, VSIR, TCN1, ZBTB32, MCHR1, AQP7, SPINK13, ENTR1, RNF227, LY96, RD3, TLX2, AMPD2, FBRSL1, ZNF236, CIDEA,
CYP26B1, SH2D1A, ATP10B, GYS2, SLC6A1, FCER1G, AP5B1, PSCA, CENPU, SMIM17, SP7, METTL8, MS4A12, TOMM20L, RAB40AL, ATP2B3, HECTD2, MYH7B, CFP, PRSS50, CMTM5, KL, ITPKA, BRF1, RGL4,
MRC1, LRRC15, HNRNPH2, RAB7B, IZUMO3, HSPB2, GFI1, DIPK1C, STK38, NLRP9, LBHD1, HIGD2B, VSIG10L2, PFKFB2, LRRC32, CDC14C, GPX6, SLC6A3, DRP2, CYLC1, CRX, GIPC3, SEMA3B, ASB9, NR1I3,
SCNN1B, PDE7B, VXN, PCDH12, MAGIX, SPNS3, PTCH1, RNF214, CGAS, PCDHGA12, GPR62, HTD2, SOAT2, P2RY2, PKNOX2, ASB17, ARPP21, CEACAM21, GPR132, SEC14L3, HTR3C, ASIC3, VCX3A, SPDYE10, CFH,
RAB36, MDP1, PIWIL3, TAF7L, CHRNA6, CCDC85A, EZHIP, LIX1, MOBP, GPR20, PPP1R14D, TMEM217, PIM1, CCDC166, SIM1, ROM1, SNX20, EPB42, FOXI2, DRD5, ISG20, RCVRN, TDRD6, SULT6B1, HAS1,
DND1, SLC22A7, LRRC74A, CYP4A22, PROSER3, ACSL5, FAM25G, GPR84, DSPP, UBA7, PLXDC1, IRAG2, ADGB, CNR1, TRIM37, MYLK2, BPI, KCNRG, HAMP, SLC35B4, NPPA, GATA1, RND2, ARHGAP20, CALHM3,
C2CD4A, SAA1, LRRC3, VTN, TMC2, TLR5, SERPINB4, DOK2, TNFSF4, FBXO40, TIPE2, AIPL1, UGT2A1, ELMOD2, GALNT5, FLNA, LCN1, PMCH, CHI3L1, CD14, MEPE, ZNF564, SETSIP, PCDHB2, SLC30A4,
PCDHGB4, ZNF41, MSANTD5, R3HDM2, SMIM40, FRMPD1, CFI, H2AC16, CES4A, TAS2R42, CEBPE, ANAPC7, DLL4, HTRA4, TMEM86B, MS4A5, GOLGA7B, XCL2, APOL6, GATA5, NT5C1B, SURF6, CXCR5
